# CPC015 A549 24H-sertraline hydrochloride-10.0

Organism: Homo sapiens
Source: Enrichr library LINCS L1000 Chem Pert
Set type: genes differentially expressed after treatment with a drug or compound
Resource: https://clue.io/

Up-regulated or higher (59):
AAK1, ABI2, ABL1, ACO2, ACSL5, ADAM10, AICDA, AKR1C1, APEH, APLNR, ARHGAP33, ARHGEF7, ASMT, ATN1, ATRX, ATXN7L1, BATF, BCL2, C1orf115, C2orf72, CASKIN2, CASP10, CASP6, CBLB, CBLL1,
CD40, CD55, CDC40, CFAP45, CHCHD7, CHMP2B, CHRDL1, CIZ1, CLCN7, CLPX, DLGAP1, DSG2, EP400, GHR, GNB5, GNL3L, GPRASP3, HCG4B, HOOK2, HRH3, IFNA2, IFT122, MBNL2, MLLT11, MSH6,
NAXD, NIPSNAP1, NOTCH1, NUCB2, PROS1, STK10, TDRD3, XPNPEP3, ZC3H7B

Down-regulated or lower (57):
TADA3, ACSF2, IGFBP1, IMPG2, FGF14, C1orf35, TIMELESS, DPY19L2P2, EID1, IL22RA1, ARIH1, CCHCR1, AHSG, KLK13, SLC14A2, OGT, FDFT1, APBA1, CEP135, AP1M2, IL17RC, GAPDH, DMWD, WSB2, KIF3B,
ITM2B, EPHA3, EXT1, AGL, CLDN15, RAC2, TRPM3, AMIGO2, CYP51A1, ACSBG1, CPN2, CEND1, CASP1, WNT7A, ABCG1, APMAP, KPNA6, BNIP3, PHC1, PKLR, BMP10, MAP3K12, ADSS2, TMEM109, PAX8,
NALF2, CLIP1, EPOR, ERG, KIF3C, IDS, DPT
